Strychnine
Homo sapiens, Enrichr library LINCS L1000 Chem Pert Consensus Sigs

Set type: genes differentially expressed after treatment with a drug or compound
Resource: https://maayanlab.cloud/sigcom-lincs/#/Download

Up-regulated or higher (249):
IVL, ABHD2, PDGFC, CA12, FST, TPSB2, IPO13, ATP1A2, ZNF512B, DCUN1D4, ZMYND8, HNRNPM, TCTA, GYS1, SORBS3, ZFP36L2, WASF2, TYROBP, TM4SF1, ATP5IF1, ACOX1, HOPX, IGSF3, SPRR1A, FBLN1,
AHNAK2, IDI1, MUC2, AGT, SDHA, PEG10, SPOCK2, ITSN1, FUS, POLR2A, JRKL, RNASE1, SPAG5, HMGB3, PAK1, RNF128, AAMDC, SEL1L3, TMEM131L, FN1, FASN, LTF, MSN, MGLL, NLK,
C1QB, B4GALT5, AEBP1, LAMB1, THBS4, HIP1, BLM, TUBB4B, TPSAB1, SPINK1, HMG20B, KRT6A, BMP2, SLC75A1, AZU1, VDAC1, OXA1L, CPA3, PSMD2, ATP8B1, FXYD2, FAM222B, TGFBR2, PHKA1, YTHDF1,
DCK, MALL, JPT1, UBE2G2, SRGN, CLC, ZNF185, SIRT3, KANK2, PDZK1, SRPX, NDRG1, PBX3, FUBP1, CLCA2, PCOLCE, ITGA6, SPATS2L, MLC1, TRIM14, NACC2, IGLL1, ARAP2, PCYOX1, KIAA0753,
RREB1, F13A1, DHRS11, PERP, JADE2, CYTL1, LAMC1, POSTN, IL17RB, JADE3, CDC20, COLEC12, KCTD12, PGGHG, CXCL14, SPRR1B, KRT5, CDC42SE1, SERTAD2, BPI, KRT14, NT5DC2, LPCAT1, CFD, FAM120A,
TMEM50B, CNOT4, KRT6B, LPP, PON2, LYZ, CHD7, DEFA4, LMAN1, TMEM164, CTSG, GSTM2, GOLGA8H, MRPS30, BAHCC1, MYH10, UBE3B, CDA, ADGRA3, FLRT3, STAB1, C1QA, ADARB1, WSB1, CYP4B1,
ATP1B2, ID1, ZCCHC2, OXLD1, ATP5MC1, TIMP4, FOXC1, ZBTB20, MARCKS, GPX3, S100A8, SLC2A5, TOPORS, NR2F1, SLC27A2, TACSTD2, CCNF, MECOM, CHI3L1, LCN2, SIK1, KLF6, IFITM2, ENG, LPL,
ADD1, FERMT1, GPC3, CA9, SCD, KIF20A, PLK1, DENND1B, FAM107A, ATP5ME, HMGCS1, SPRY2, CXADR, FCGBP, AQP3, KANK1, SELENOP, MYH11, SLCO2B1, TACC3, ANPEP, CLIP2, AOC3, ECM1, ALOX5AP,
TENT5A, NOTCH1, SKP2, EPAS1, CRABP2, EPN2, CAMK2N1, NARF, KRT16, MACF1, HOOK2, BRINP3, LTBP1, FABP5, CBX1, PARD3, PNISR, KRT20, FAM169A, ID3, ADH1B, RFTN1, CANT1, NUP85, BST2,
CD52, EIF4G1, ARHGDIB, ANKFY1, XPO7, ZC3H4, NFATC3, PRTN3, FGFBP1, SERPINB5, TMCC1, S100A9, S100A2, NUP62, VWF, KPNA2, SNX1, IRAK1, ELANE, ADIRF, HOMER3, CDK6, KAZN, ANKRD17

Down-regulated or lower (241):
LYRM4, FABP6, IRS1, DNAJB9, TNFSF10, CRIP2, HNMT, ZNF410, PTGES, CREB3L1, CRISPLD2, FTH1, RPS6KA5, GLRX, ZNF277, CCNB1IP1, STAT4, MOCOS, RAB33A, CNIH1, PTS, LSM5, LAMP5, ACVR2A, RBM3,
DEPTOR, LY96, PSAP, ANXA5, SLC38A2, SOD2, BANK1, GATA6, SINHCAF, ERGIC2, MMP7, MRPS35, ZFAND1, GALC, ELAVL4, NFE2L3, SHTN1, ETNPPL, AK5, SYT1, HERPUD1, CD200, NR0B1, IFNGR1, BAG2,
FKBP1B, PEX2, BCL2A1, KYAT3, TGFBI, CLIP3, ASPN, DLK1, DSE, SYTL2, TNFAIP8, TMEM14B, UBB, NNMT, GFPT2, KMO, CTH, BUD31, DDIT4, HMOX1, GNG11, STEAP1, CHI3L2, SLC39A14, GSTZ1,
VPS51, TAC1, CXCL5, EGR3, QPCT, SLC35A5, HLA-B, HSD11B1, XCL1, CCL20, CTSS, SPON2, PLCB1, E2F2, SERP1, NUDT11, IDO1, ENPP1, KCNS3, INHBE, DMAC2L, FOSB, DHRS3, ERGIC3, COL15A1,
TXNDC9, L1CAM, CCNG1, PAPSS1, PTGER3, HOMER2, SLC27A6, AGA, IL7, GABRP, DPYSL4, TSPYL5, ELOVL5, ACSL5, ADAMTS5, GLUD1, TFAP2C, ISL1, GREM1, SLAMF7, ITM2C, BBOF1, DPYSL3, CYP1B1, STMN4,
TSC22D1, ABL1, CD55, ATP6V1D, GCC2, PFKM, PCLO, PDGFRL, GSTO1, LARP6, RSL24D1, IMPA1, ATXN10, STK38L, ATIC, FGF13, RTN1, INA, ATF3, TNFAIP6, ENTPD1, IL11, SNAP25, SH3BGRL, GULP1,
GABARAPL1, PENK, TWF1, ABCC4, PROM1, CTSH, AKR1C3, CALHM2, PDE10A, LBH, SH3GL3, PLOD2, DRC9, TRIM2, PFDN5, NCK1, GOLT1B, PSMA2, GNLY, NDUFS4, KYNU, GATA3, CD300A, RGS4, DNAJB6,
ST13, PLPP1, RNF125, MT1M, LGR5, CYB5R4, DPYSL2, MYOF, TMEM243, EPS8, AMIGO2, WTAP, EVI2A, RELB, CNPY3, MYNN, CD38, GDF15, ARG2, SHMT2, FOS, ST18, SP3, PLEKHA5, CD48,
PSAT1, CADM1, ATP2B1, MLF1, EIF5A, IGFBP5, VCAM1, MLPH, TBC1D15, EZR, VCAN, ALCAM, PLD3, ALDH2, FAM171A1, ASNS, NUPR1, GCH1, PCK2, SEC24D, PUF60, HSD17B11, PID1, COL11A1, SAR1B,
CEMIP, PLAAT3, ITM2A, SFRP1, NCAM1, CSGALNACT1, COX7A2L, GZMB, MYBPC1, POLG2, COL21A1, RAMP1, PSEN1, GREB1, SRD5A1, IL6
